# CPC006 LOVO 6H-pf 750-80.0

Organism: Homo sapiens
Source: Enrichr library LINCS L1000 Chem Pert
Set type: genes differentially expressed after treatment with a drug or compound
Resource: https://clue.io/

Up-regulated or higher (83):
ECEL1 HIGD1B C2CD5 DNTTIP2 CCL25 BTK ANP32A TAX1BP1 CDK10 ST3GAL6 STX1A PAGR1 CLDN7 ATP5PF MBNL1 CD33 PRY FBXL12 GPR31 ZNF821 PRKAG2 ASRGL1 KCNF1 AAK1 ATP9A
RARB EPS8 NR2F6 MAP2K3 ANGPT2 ITGB3 NPEPL1 CDK6 ILRUN SKP1 APOBEC3B KNG1 MAU2 PPP2R5D MSX1 ITGA5 CNTN1 NET1 SLC27A3 UBQLN2 PNLIPRP2 TCERG1 ADH5 CA14 APOC4
BATF KIAA0753 LOX PYGL ZWILCH PMP22 CCKBR MVB12B ADCY2 PAIP1 APOBEC3A OTOF BAZ2A JUN MIS18A CD44 REEP4 CCDC93 MARF1 ATN1 NPBWR2 MAP2K2 CAPN10 PLXNA1 GREM2
GABBR2 GRID2 C5 ASGR2 ITGA6 FAM234B MTMR7 PGAM1

Down-regulated or lower (53):
ACAA2, ACTL7A, ADIPOR2, ADK, AGPAT1, AP1M2, ARHGAP25, ARHGEF6, ASPH, ATF7IP, BRF1, CCL5, CD3E, CENPM, CENPS, CMPK1, CPNE3, CTDP1, CTTN, DAP, DBH, DHRS2, DOCK6, DRP2, DUT,
EID1, EXO5, FPGS, GATA1, GPATCH3, GPD2, GRIN1, HEBP1, HEG1, HFE, HLF, HLTF, HNRNPH2, IFT81, INPP5D, ITGA2B, NSUN6, NTRK2, PDE4DIP, PDS5B, PPP1R12B, PTK2B, RAB11FIP2, RRAGA, SGF29,
SPDL1, TFDP1, TRMT5
